Gene list: SEC31A
Species: Homo sapiens
Database: Harmonizome dataset CM4AI KOLF21J CRISPRi Gene Perturbation Atlas
Description: SEC31 homolog A (S. cerevisiae). The protein encoded by this gene is similar to yeast Sec31 protein. Yeast Sec31 protein is known to be a component of the COPII protein complex which is responsible for vesicle budding from endoplasmic reticulum (ER). This protein was found to colocalize with SEC13, one of the other components of COPII , in the subcellular structures corresponding to the vesicle transport function. An immunodepletion experiment confirmed that this protein is required for ER-Golgi transport. Alternative splicing results in multiple transcript variants encoding different isoforms. [provided by RefSeq, Jul 2008] (NCBI Entrez Gene Database, 22872)
Set type: gene perturbation
Association: gene-gene perturbation associations by differential expression of gene A following perturbation of gene B
Measurement: gene expression by RNA-seq

Increased expression (211):
ZNF436, NEIL1, ABCA10, TAL2, STARD6, COL17A1, LRRC73, MUC17, HAL, MUCL1, CXCR2, MSX1, OLFML1, CBLN3, CD48, OR52A5, PCDHGB4, OR52E5, RTN4RL1, LY96, PGM5, BCL2L15, CCNI2, NMUR1, TXNDC15,
CACNG1, LDHC, CELF6, R3HDML, ENTHD1, SCN2B, CD33, MAP3K7CL, SLC6A4, NR1H4, HTR6, INHBB, SPINK6, ZEB2, UNC45B, MS4A14, HCRTR2, OCM2, MAGED4, LGI1, RSPO3, PAX9, CLEC14A, GNG13, NPIPA8,
GDNF, CRYGB, OR2J2, TRPC5OS, FOXL1, SBK3, NDRG1, TSPAN1, WNT16, MIOX, TMPRSS4, ABCC11, TBC1D3B, PDC, CXCL13, OTOS, DEPP1, LORICRIN, MPIG6B, SOFU1, DUSP29, TEX13C, IHO1, C20orf204, SPMIP11,
OR51M1, RNF151, SLC22A16, PVRIG, RS1, OR5H2, OPN5, OASL, GGT5, GHSR, PDE1B, MIA, NPFF, SAMD15, PNPLA1, GDF9, GDF7, ZNF705G, SPMIP10, PRSS55, CTAGE9, CPSF4L, PCP2, KLF2, ADAM7,
HMGCS2, TREH, MAMLD1, DEFB107A, HHLA2, S100A12, GBA3, OR2T12, TP53AIP1, TFAP2A, FNDC9, KCNK3, GP2, CSTA, RANBP3L, CCDC27, HTR1B, SLC6A20, MYH7B, CFP, RBBP8NL, TYR, TSPAN19, NPM2, TPPP3,
ITGB3, ITGB2, MUC13, VWA3B, PPP1R14D, SIAH3, CHRNA1, ZC3H11D, KCNV1, FGR, GOLGA8R, AQP1, NLRP9, CYP2W1, POPDC2, IHH, NPAS4, PRR15L, MMP12, THEM5, ALLC, ASCL4, DNAH8, SNTN, WNK4,
RNASEL, GET4, SERPINE1, CTDSP1, ZNF837, SPDYE17, RUFY1, MIOS, ASS1, HYCC1, INPP4A, QPRT, LRRC4B, SF3A1, DNAH1, BCL11B, POLE4, ERGIC2, ZNF8, NUDT14, INPP5B, ANKRD42-DT, EBNA1BP2, FLVCR2, TNIP3,
CRB3, SLC17A8, TNS4, NAALADL1, JMJD6, CABIN1, KBTBD2, EBF3, TMC3, SAXO5, RASGRP3, PRSS51, VARS1, LIMD2, TRIM22, WRNIP1, SMPD2, KANK2, SLC38A10, CDKL5, BBX, SHFL, LEO1, SGSM1, NDUFB3,
UBA3, USP1, TBL3, GAK, CHRNG, CYP2S1, YIPF5, DIO2, SLC25A40, ZNF100, AP3D1

Decreased expression (114):
- HDAC10 (histone deacetylase 10)
- NICN1 (nicolin 1, tubulin polyglutamylase complex subunit)
- SHISAL2A (shisa like 2A)
- CD36 (CD36 molecule (CD36 blood group))
- NECAB3 (N-terminal EF-hand calcium binding protein 3)
- SEC31A (SEC31 homolog A, COPII component)
- TENM1 (teneurin transmembrane protein 1)
- PPP1R1B (protein phosphatase 1 regulatory inhibitor subunit 1B)
- PRSS22 (serine protease 22)
- PCDHGB5 (protocadherin gamma subfamily B, 5)
- A3GALT2 (alpha 1,3-galactosyltransferase 2)
- GYPB (glycophorin B (MNS blood group))
- DYDC1 (DPY30 domain containing 1)
- KY (kyphoscoliosis peptidase)
- NAT16 (N-acetyltransferase 16 (putative))
- GNG8 (G protein subunit gamma 8)
- KRT86 (keratin 86)
- OR2A5 (olfactory receptor family 2 subfamily A member 5)
- ITPK1 (inositol-tetrakisphosphate 1-kinase)
- RDH12 (retinol dehydrogenase 12)
- TGM1 (transglutaminase 1)
- NEU4 (neuraminidase 4)
- EVPL (envoplakin)
- IRX1 (iroquois homeobox 1)
- WFDC1 (WAP four-disulfide core domain 1)
- LRRC24 (leucine rich repeat containing 24)
- SEZ6L (seizure related 6 homolog like)
- ZNF320 (zinc finger protein 320)
- MORN5 (MORN repeat containing 5)
- SOSTDC1 (sclerostin domain containing 1)
- DRD3 (dopamine receptor D3)
- NFIX (nuclear factor I X)
- CBLIF (cobalamin binding intrinsic factor)
- CFAP157 (cilia and flagella associated protein 157)
- PTPN20 (protein tyrosine phosphatase non-receptor type 20)
- EGR2 (early growth response 2)
- PCDHA13 (protocadherin alpha 13)
- SCT (secretin)
- MAB21L1 (mab-21 like 1)
- LRRC26 (leucine rich repeat containing 26)
- HPSE (heparanase)
- VAMP5 (vesicle associated membrane protein 5)
- FBXO2 (F-box protein 2)
- EGLN3 (egl-9 family hypoxia inducible factor 3)
- PSMG3 (proteasome assembly chaperone 3)
- STAT2 (signal transducer and activator of transcription 2)
- TOMM40L (translocase of outer mitochondrial membrane 40 like)
- TFCP2L1 (transcription factor CP2 like 1)
- INSC (INSC spindle orientation adaptor protein)
- GGT7 (gamma-glutamyltransferase 7)
- LRRC28 (leucine rich repeat containing 28)
- RAB22A (RAB22A, member RAS oncogene family)
- HECTD2 (HECT domain E3 ubiquitin protein ligase 2)
- CCDC30 (coiled-coil domain containing 30)
- WNT3 (Wnt family member 3)
- PP2D1 (protein phosphatase 2C like domain containing 1)
- NIPA2 (NIPA magnesium transporter 2)
- TAC1 (tachykinin precursor 1)
- CYP1B1 (cytochrome P450 family 1 subfamily B member 1)
- BCAS4 (breast carcinoma amplified sequence 4)
- AK1 (adenylate kinase 1)
- SCAMP5 (secretory carrier membrane protein 5)
- PLAUR (plasminogen activator, urokinase receptor)
- LPCAT4 (lysophosphatidylcholine acyltransferase 4)
- BROX (BRO1 domain and CAAX motif containing)
- ASIC1 (acid sensing ion channel subunit 1)
- ZNF282 (zinc finger protein 282)
- CHRAC1 (chromatin accessibility complex subunit 1)
- KIAA1671 (KIAA1671)
- FBXO33 (F-box protein 33)
- CXCL17 (C-X-C motif chemokine ligand 17)
- PAGR1 (PAXIP1 associated glutamate rich protein 1)
- ATRN (attractin)
- ZYG11B (zyg-11 family member B, cell cycle regulator)
- AK4 (adenylate kinase 4)
- UBE2T (ubiquitin conjugating enzyme E2 T)
- HECTD4 (HECT domain E3 ubiquitin protein ligase 4)
- CCPG1 (cell cycle progression 1)
- EFEMP2 (EGF-like fibulin extracellular matrix protein 2)
- HSPA2 (heat shock protein family A (Hsp70) member 2)
- SLU7 (spliceosome associated SLU7)
- SFXN2 (sideroflexin 2)
- INTS6L (integrator complex subunit 6 like)
- PARL (presenilin associated rhomboid like)
- PDK2 (pyruvate dehydrogenase kinase 2)
- MAU2 (MAU2 sister chromatid cohesion factor)
- ANKRD28 (ankyrin repeat domain 28)
- TUBG1 (tubulin gamma 1)
- IL15RA (interleukin 15 receptor subunit alpha)
- DPH6 (diphthamine biosynthesis 6)
- FBLN7 (fibulin 7)
- TBX19 (T-box transcription factor 19)
- ZSCAN21 (zinc finger and SCAN domain containing 21)
- NACC1 (nucleus accumbens associated 1)
- TMEM177 (transmembrane protein 177)
- NSD3 (nuclear receptor binding SET domain protein 3)
- CCM2L (CCM2 like scaffold protein)
- NDUFC1 (NADH:ubiquinone oxidoreductase subunit C1)
- FASTKD4 (FASTK mitochondrial RNA regulator 4)
- TSPAN11 (tetraspanin 11)
- H2AC8 (H2A clustered histone 8)
- KLHL31 (kelch like family member 31)
- MRAP2 (melanocortin 2 receptor accessory protein 2)
- C6orf120 (chromosome 6 open reading frame 120)
- MIA2 (MIA SH3 domain ER export factor 2)
- TGDS (TDP-glucose 4,6-dehydratase)
- VASN (vasorin)
- PAWR (pro-apoptotic WT1 regulator)
- ISYNA1 (inositol-3-phosphate synthase 1)
- ASPHD1 (aspartate beta-hydroxylase domain containing 1)
- NHSL2 (NHS like 2)
- ZNF426 (zinc finger protein 426)
- JCAD (junctional cadherin 5 associated)
- TMEM186 (transmembrane protein 186)
